Gene list: MCF7 LOMUSTINE 1ΜM 24H
Species: Homo sapiens
Database: Enrichr library Sciplex Drug Perturbation Signatures 2025
Set type: genes differentially expressed after treatment with a drug or compound
Resource: https://jaspar.elixir.no/

Up-regulated or higher (497):
AARS1, AATF, ABCA12, ABHD12, ABTB2, ACBD3, ACTG1, ACTN4, ACVR1B, ADAM10, ADAMTS9, ADAR, ADD1, ADIPOR2, AGO3, AHNAK, AKT1, ALCAM, ALDH7A1, ALKBH1, ANKRD11, ANKRD13D, ARF6, ARHGAP1, ARHGAP12,
ARID3A, ARIH1, ARL15, ARPC2, ARSD, ARTN, ASF1B, ATIC, ATL2, ATMIN, ATP1B1, ATP5MF, ATP6V1G1, ATP9B, AURKA, BASP1, BAZ1A, BCAP31, BCAS1, BCL2, BICDL1, BMPR2, BRD2, BTAF1, CACNA1D,
CADM1, CALCR, CALM1, CALM2, CAMK2G, CAMKMT, CAND1, CAPN1, CBX5, CCAR1, CCDC6, CCND1, CCP110, CD63, CDC42, CDPF1, CDV3, CELSR2, CEMIP2, CENPF, CEP295, CFDP1, CHD1L, CHD4, CHD9,
CHLSN, CHURC1, CINP, CLEC16A, CLTB, CNNM2, COMMD10, CPA6, CSDE1, CSNK1D, CSNK1G1, CSTPP1, CTCF, CUTA, CXXC5, CYB5B, DBF4, DCAF5, DCAF7, DCDC2, DDB1, DDX24, DDX5, DDX50, DDX56,
DEK, DGKZ, DIP2A, DNAAF9, DNAH14, DNAJC5, DNPEP, DOCK4, DPH6, DSPP, DSTN, EEF1D, EIF2AK2, EIF3A, ELAPOR1, ELOF1, ELP2, ELP4, EPB41L1, EPHA4, EPRS1, ERBB3, ERBB4, ERC1, ERGIC1,
ETF1, EVI5, EVL, FAF2, FAM133B, FAM168A, FBXW11, FGF12, FKBP1A, FLNB, FMN1, FNBP4, FOXA1, FOXN3, FREM2, FUT8, GAB2, GABPB2, GATA3, GATAD2B, GCC2, GEMIN5, GNAI2, GNB5, GNGT1,
GNPDA1, GOLGA4, GOLGB1, GOLM2, GPATCH8, GPC6, GRB2, GTSE1, GULP1, H1-10, H3-3B, HDGF, HELZ2, HIP1R, HIVEP3, HLA-E, HLTF, HMGB2, HNRNPR, HNRNPU, HP1BP3, HSP90AA1, HSP90AB1, HSP90B1, HSPB1,
IER3, IFI6, IFT122, IGF1R, IGFBP5, ILF3, IMMP2L, INPP5B, IQGAP1, IREB2, IRX3, ISG15, ITGB5, ITSN2, KALRN, KAT6B, KDM5A, KDM6A, KHDRBS1, KIDINS220, KIF5B, KLHL36, KLHL8, KPNA4, KPNB1,
KRT18, KRT19, KSR2, KTN1, LARGE1, LARP1, LARS1, LDLRAD4, LEPROT, LGALS3BP, LRIF1, LSG1, LTBP1, LUC7L3, MACF1, MALRD1, MAP3K20, MAP3K21, MARCHF3, MARK3, MBNL3, MCCC2, MCM7, MDGA2, MDH2,
MED13, MEGF9, METTL8, MFHAS1, MICU2, MPP2, MPP7, MRPL10, MRPL19, MRPS34, MTCH2, MTCL2, MUC16, MYO1D, MYO5C, MYO9A, NACA, NAP1L1, NCAM2, NCOA6, NCOR1, NCOR2, NEBL, NECAB1, NEK7,
NFYC, NINL, NLN, NOP58, NOS1AP, NPAS3, NPEPPS, NR2F2, NRF1, NRIP1, NSD1, NSMCE4A, NUCB2, NUP93, OAS3, OFD1, OLA1, OSBPL8, OSBPL9, PABPC1, PACS2, PAN3, PAPOLA, PARD3B, PARP14,
PARP4, PCCB, PCSK6, PDAP1, PDCD4, PDIA3, PDLIM5, PDPK1, PEBP1, PHACTR2, PHAX, PHF12, PHLDA2, PHPT1, PI4KB, PIK3R1, PIP5K1A, PKN2, PLA2G12A, PLEKHB2, PLIN3, PLXDC2, PMP22, POM121, POTEF,
PPP1CB, PPP1R13B, PPP2R2A, PPP4R3A, PREX1, PRKCE, PRKRIP1, PROC, PRR11, PRR14L, PRRC2C, PSMC2, PSMD6, PSME1, PTMA, PTPN11, PTPN12, PUM3, PURB, R3HDM2, RAB22A, RAB27A, RAB31, RABEP1, RALGAPA2,
RBSN, RC3H1, REV3L, RFX3, RHOBTB3, RHPN2, RIGI, RMND5B, RNF115, RNF130, RNF150, RNGTT, ROCK1, RPL15, RPL18, RPL4, RPL7L1, RPS2, RPS8, RPTOR, RRBP1, RRP1B, RSRC1, S100A11, S100A6,
SAMD1, SAP30BP, SCAMP2, SCRN1, SEC24C, SEC63, SENP5, SEPHS2, SERF2, SETD5, SF3B1, SFPQ, SFXN2, SGCG, SGMS1, SGO2, SH3BP5, SHQ1, SHTN1, SIN3A, SLC11A2, SLC25A24, SLC25A29, SLC38A1, SLC39A6,
SLC5A6, SLC7A1, SLC7A2, SLC7A5, SMAD3, SMARCC1, SMG6, SMIM14, SMURF2, SND1, SNRNP200, SNX2, SNX29, SNX5, SOX4, SP100, SP3, SPRED2, SPTBN1, SRGAP1, SRP54, SRSF11, SSBP3, ST6GALNAC2, STARD7,
STAT1, STAU1, STAU2, STRN4, STX16, STX5, SUCO, SUFU, SYTL2, SYTL4, TACC1, TAF1, TAF7, TANC2, TAOK1, TBC1D30, TBC1D5, TFF1, TFRC, TGOLN2, TLE3, TMED9, TMEM164, TMEM205, TMEM64,
TMOD3, TMSB10, TOB1, TOGARAM1, TOM1L2, TOP2A, TOPBP1, TPI1, TPP2, TRAM1, TRIM14, TRIM44, TRIP6, TRMU, TTC27, TTC3, TTC6, TTLL10, TUBB6, TXNIP, TXNL4B, UACA, UBA6, UBC, UBE2K,
UBE2Z, UBTF, UBXN4, UGDH, UGT2B15, UNK, USP1, USP20, USP9X, UTP14A, UTP20, VGLL4, VHL, VKORC1L1, VPS13A, VPS13B, VPS72, VTI1A, WASF2, WDFY3, WDR43, WDR70, WNK1, WWC2, WWP2,
XBP1, XRCC5, YME1L1, YTHDF1, YTHDF2, YWHAB, ZBTB1, ZBTB11, ZC3HAV1, ZFP36L1, ZKSCAN1, ZMYND11, ZNF148, ZNF217, ZNF280C, ZNF367, ZNF592, ZNF654, ZNF800, ZNF84, ZNHIT1, ZSCAN5A

Down-regulated or lower (497):
RPL10A, NFX1, LIN7A, SERGEF, CCNY, HDLBP, ZNF652, RPS7, CCT7, MRPL13, FTO, ELOB, AAK1, SEMA3C, CMTM6, PPP3CA, RNF149, IDE, DSCAM, BRI3BP, BRWD1, NUP153, SUMF1, RPS19, POLR1A,
DNAJB6, RPRD2, RPS5, PPIB, DSTYK, PTGES2, SMURF1, CDK13, MAPK6, PRKG1, FAM20B, RAB10, LITAF, IRF3, NCAPD2, EIF4G1, EPN1, DHCR24, ATP2B4, WWTR1, CRYBG1, SYPL1, ATRX, INSR, INO80,
SLC35B2, TXNRD1, ELOVL2, OGDH, CLTC, WAC, HIPK2, CLIP1, ELOVL1, SIDT1, KDELR2, CA12, CUX1, TCF12, BBLN, PPP1R12A, GNAS, OST4, TGFB1, NEDD8, RAD23A, CLIC4, OS9, PPA2, ABCA5,
KYNU, HACD2, ITGAV, MAN2A1, USP15, KANSL1, SYT12, BCL9L, YLPM1, OSBPL10, EPS8, WWOX, APLP2, CENPK, MED12L, GAPVD1, DLG1, STX12, SQLE, ZNF609, PSMB7, EPS15L1, OTUD7B, QKI, RPLP1,
STAG2, USP25, LLGL2, GPAA1, ATP2A2, PCED1B, RFX7, TAOK3, TENM3, SMAD5, CRTC1, NUDCD3, FIGN, GPC1, AK1, STRBP, DDX6, MAP4, CPSF2, MCM3, CTSB, FAM13B, RILPL1, RUNX1, TMED10,
BTN3A3, DNMBP, RACK1, TSC22D2, ATP9A, CANT1, POLR2A, EEIG1, MAP4K4, KMT2A, NRP1, ARMC9, TAX1BP1, NT5C2, NAALADL2, SERINC5, SIK3, RPS3, NAA25, TNRC18, INVS, TUFM, HNRNPA2B1, RPL37, MBTD1,
EEF1A2, PICALM, PDXK, TPM4, SAMD12, FBXL17, AKAP13, PDZRN3, PDS5A, LY6E, RRM2, CD81, PPP1CA, EXOC6B, SDK1, CBX1, OSBPL1A, SPNS1, COX6C, RAB5A, ADCY1, ZNF292, COL4A5, NLK, GNAQ,
SLC44A2, CADPS2, MAP2K5, MARCHF6, RANBP17, LIN52, PAPSS2, ACBD6, NIBAN2, HECTD4, RORA, TRPM4, LNPEP, ZRANB3, NHSL1, EEF2, USP34, RBPJ, LDOC1, GALNT6, TBL1XR1, USP54, SPC24, MED13L, MRTFA,
CNKSR3, DDX39B, CLPTM1, TBC1D9, TAPT1, GLYR1, CPEB3, RPL32, FBXW5, ACSL3, JMJD1C, MKI67, CDK8, HNRNPC, EMSY, BCAS4, PBRM1, PIP4K2A, SDC1, NR6A1, SPPL2A, MPHOSPH9, KIAA1958, PHF14, UBE2D2,
TMED3, ADAMTS19, SLC1A5, DIDO1, ARHGAP18, MZT2B, RPS16, GALNT10, DENND1A, SRRM2, TLK2, GTF2IRD1, SERPINA2, DHX32, NOTCH3, PIEZO1, FCHSD2, RNF19A, TMEM178B, SLC6A14, SACK1H, ITCH, NRCAM, PRRC2B, GPRC5A,
SLC30A5, LGR4, GOLGA2, LRSAM1, POLA2, LTN1, CLDN7, PRDX5, PRKAR2A, LRP1B, CCSER1, SCYL1, NIPBL, PDE8A, SAPCD2, DFFA, NCOA2, RPS6, TMEM87A, NAV1, VDAC2, TLE1, HS3ST3A1, RFWD3, MRPS18B,
N4BP2L2, YIPF4, YWHAZ, GSE1, ANKRD50, CDC27, ANKRD17, LRCH1, TET2, RYK, FANCD2, AEBP2, STK24, RERE, SUSD6, DOCK1, SETDB1, TXN2, EXT1, LARP4, HLCS, CTSD, KPNA6, KCNK1, DTNB,
RPLP2, BRD10, TESK2, KIF13A, CACNG4, RPS11, CD47, PPP3CC, RPS10, KLHL22, ASH1L, PLCB4, THSD4, GLG1, RPS6KB1, TMX1, GALNT1, MAPK1IP1L, RAP1A, ASXL1, PRXL2A, TPBG, UBE2B, PCNT, EHMT1,
WASHC5, NCOA3, ATXN7L1, HEATR6, MID2, RABGAP1, RAD51B, PRICKLE2, ZNRF3, SLC22A23, BAZ2B, TUBB, PSEN1, SLC25A25, XPO1, FOXO1, RBPMS, SUPT6H, VMP1, RUSF1, PALLD, SOS1, MYO6, ANO6, RPL7,
LTAP1, DDX46, ITM2B, HERC2, FBXO42, ATP8B1, CLN6, FOXK1, ITGB4, YAP1, RPL27A, APBB2, RPS25, ARFGEF1, USP32, SFTPA2, COPE, HIF1A, MGRN1, SPOP, NFAT5, MIS18BP1, RSBN1L, BSG, UBE2J2,
FAF1, CASZ1, PPDPF, CACNA1C, GABPB1, ACER3, CDKAL1, RPL30, PBX1, AKAP10, CHEK2, TCF25, PER2, FLOT1, ASAP1, KMT2C, SCAPER, PTPRK, PPM1D, RALGPS2, PLXNA4, ABCC5, ARHGEF12, ABHD2, MACROD2,
ARMH3, TMPRSS4, GAN, RPL31, MCU, ATXN1, RCC1L, AUTS2, GET1, BFAR, COX6A1, PHLDA3, CD59, GPSM2, COPA, KRT8, MGST1, MAPKAPK2, SLC9A1, ITGB6, KIF1B, PIK3CB, KRCC1, AP2B1, CRIP2,
ENSA, MARCHF7, PACS1, STX8, ZNF785, WDR20, RTF2, ODF2, VPS13D, SEPTIN6, RPS21, CD55, COX5A, MAZ, TRPS1, CRIM1, DNAJB14, RAPGEF2, GANAB, UBN1, ORAI2, LPP, SKA2, PBX3, MROH1,
DOP1B, UBE2H, NPDC1, COBLL1, PDE7A, DTNA, RPL23A, SQSTM1, PARD3, QTMAN, FXYD3, AVL9, ATP2B1, STMN1, CD151, DNAL1, IRF2BPL, FANCI, NSMCE2, TMEM127, SULF2, TRIP12, MCPH1, RAB11FIP1, ERMP1,
TMPO, NUDC, TRA2A, MIMS2, DHDDS, ABR, POLK, ARHGAP11B, DAAM1, PMEPA1, ZDHHC12, TRPM7, MAML3, RREB1, BCAS3, FDPS, RMND1, FGF13, MRPS25, RPL12, SFMBT2, CSNK1A1
